Silenced gene: MBD3L1
Species: Homo sapiens
Database: CM4AI KOLF21J CRISPRi Gene Perturbation Atlas, Harmonizome

Up-regulated genes (239):
ZBTB7C, ZNF254, SLC5A4, SLC35E3, PRSS57, RIN1, TBPL2, ARCN1, SMIM38, EFEMP2, CLDN19, PCDHB9, STMN4, APOA1, S100Z, PCP2, HBG2, LAMB4, ACSL6, C8orf48, PRSS53, GRIN3B, ERMN, SLC6A2, GAD2,
EMX2, ZNF831, LILRB3, RRH, TTC9B, CFAP141, DNAH3, ARL4A, RHOJ, AZIN2, STARD4, CORT, TMEM233, PROX1, SNX31, GABRR1, SPRN, ACAN, ITGA10, KLHL41, MICALL2, CEBPG, IGFBP7, GCNT7, OR2B6,
NEU4, GP1BB, HIPK4, CAPZB, GJA9, OR2A42, MYH6, VAV1, PPIA, PMP22, SLC25A41, SKOR1, B3GAT1, PARVG, MOGAT3, HK3, GPR21, HTR4, SPAG4, SLC39A12, BTLA, PDE6A, MARCHF10, CNNM1, LOC124901449,
BCAS1, CELA2A, CPB2, CFAP61, CTRL, ATF2, PNLIPRP1, GPAT2, OR2A14, AQP4, ADRA1B, DNAH10, ELF2, GSTT2B, LONRF2, ELAVL4, ZFP92, PELO, HES4, ANKRD53, PIP, BRDT, KCNE2, GIMD1, PRSS21,
NFIX, RNF207, GJB1, ARHGAP36, ABCA4, PENK, GPR162, ADAD2, FBXO40, KCNJ10, HAVCR2, BIN2, LOC122526780, OTOF, ERICH3, PSD2, HAMP, MGAM, CHST14, NLRP7, PRR35, SPATA6L, UQCC1, TUBA3D, ANO4,
PRB1, ZNF597, MYO7A, RHOXF2, CLCA2, VN1R1, PRTN3, NKPD1, SCT, PTGER2, ST18, PDZRN4, KCNA7, TSPAN19, ERLIN2, TMEM88, ZNF575, PCDHA10, ST6GALNAC2, KCNE4, CCDC32, CDHR4, POTEF, GPRC5D, EFNB1,
TRIM16, PRAM1, KCNH3, PHOX2A, WIPF3, NOTCH2NLB, CRYBA4, ENKUR, NECTIN4, TGM1, CEMP1, GDA, CYP2D6, SLC26A1, GYS2, LMO2, MUC5B, LIF, MEIS2, ABCG8, MAMLD1, C4B, OR2J1, PPP1R27, SLC26A9,
MLEC, FAM47E, TSPAN16, ISYNA1, ATP13A5, SLC37A2, CBLIF, COX20, EFCAB10, ALOXE3, DYRK1B, RPL12, H2BC1, KNDC1, FGFBP1, PRRT1, ZNF133, SAMD11, BCL9, CFAP47, LTBP2, SSBP1, RNPC3, ETV2, TTLL13,
EEF1AKMT2, MED22, MAP6, HSPB2, KLK3, SARAF, SH3BP1, CFAP57, BLNK, KCNS1, GASK1B, MCF2L2, LDB3, SYT15, CD300H, ADAMTS18, PTH1R, BDKRB2, BNIPL, MKKS, CHRM4, PCDHA3, THYN1, SHBG, CNTN6,
PTPN7, SOX10, TRPV3, DGUOK, COL20A1, CGB7, TM6SF1, OR56A1, RCE1, SBSN, TTC36, TG, GATA1, ZCCHC18
